# Rosiglitazone_SNU-1

Organism: Homo sapiens
Source: Harmonizome dataset Tahoe Therapeutics Tahoe 100M Perturbation Atlas
Set type: drug perturbation
Association: gene-drug perturbation associations by differential expression of gene following drug perturbation
Measurement: gene expression by RNA-seq

Rosiglitazone perturbation in SNU-1 cell line (Tahoe Therapeutics)

Increased expression (100):
- PDE4B (phosphodiesterase 4B)
- GOLGA4 (golgin A4)
- ENOX1 (ecto-NOX disulfide-thiol exchanger 1)
- HSP90B1 (heat shock protein 90 beta family member 1)
- TMSB4X (thymosin beta 4 X-linked)
- CRIM1 (cysteine rich transmembrane BMP regulator 1)
- SAMD4A (sterile alpha motif domain containing 4A)
- SOX6 (SRY-box transcription factor 6)
- HSP90AB1 (heat shock protein 90 alpha family class B member 1)
- NPM1 (nucleophosmin 1)
- ELOVL5 (ELOVL fatty acid elongase 5)
- HSPA5 (heat shock protein family A (Hsp70) member 5)
- INPP4B (inositol polyphosphate-4-phosphatase type II B)
- ZFAND3 (zinc finger AN1-type containing 3)
- PHF3 (PHD finger protein 3)
- EEF2 (eukaryotic translation elongation factor 2)
- TGFBR3 (transforming growth factor beta receptor 3)
- EZR (ezrin)
- PNISR (PNN interacting serine and arginine rich protein)
- YWHAE (tyrosine 3-monooxygenase/tryptophan 5-monooxygenase activation protein epsilon)
- PPP1R15A (protein phosphatase 1 regulatory subunit 15A)
- BACH2 (BACH transcriptional regulator 2)
- TXNRD1 (thioredoxin reductase 1)
- RB1CC1 (RB1 inducible coiled-coil 1)
- MSI2 (musashi RNA binding protein 2)
- HSPA9 (heat shock protein family A (Hsp70) member 9)
- HSPD1 (heat shock protein family D (Hsp60) member 1)
- CRY1 (cryptochrome circadian regulator 1)
- TMF1 (TATA element modulatory factor 1)
- SRRM2 (serine/arginine repetitive matrix 2)
- VMP1 (vacuole membrane protein 1)
- HNRNPA1 (heterogeneous nuclear ribonucleoprotein A1)
- DNAJC5 (DnaJ heat shock protein family (Hsp40) member C5)
- SYNCRIP (synaptotagmin binding cytoplasmic RNA interacting protein)
- PPP3CA (protein phosphatase 3 catalytic subunit alpha)
- TTC3 (tetratricopeptide repeat domain 3)
- APP (amyloid beta precursor protein)
- EPS8 (EGFR pathway substrate 8, signaling adaptor)
- PRRC2C (proline rich coiled-coil 2C)
- RBMS3 (RNA binding motif single stranded interacting protein 3)
- TOP1 (DNA topoisomerase I)
- ANK2 (ankyrin 2)
- EIF3A (eukaryotic translation initiation factor 3 subunit A)
- MYL6 (myosin light chain 6)
- MATR3 (matrin 3)
- KMT2E (lysine methyltransferase 2E (inactive))
- MTHFD1L (methylenetetrahydrofolate dehydrogenase (NADP+ dependent) 1 like)
- COG5 (component of oligomeric golgi complex 5)
- RPL14 (ribosomal protein L14)
- ZC3H11A (zinc finger CCCH-type containing 11A)
- IWS1 (interacts with SUPT6H, CTD assembly factor 1)
- ZEB1 (zinc finger E-box binding homeobox 1)
- CSDE1 (cold shock domain containing E1)
- CPED1 (cadherin like and PC-esterase domain containing 1)
- ITSN2 (intersectin 2)
- HNRNPU (heterogeneous nuclear ribonucleoprotein U)
- RAB2A (RAB2A, member RAS oncogene family)
- NKTR (natural killer cell triggering receptor)
- AHI1 (Abelson helper integration site 1)
- THOC2 (THO complex subunit 2)
- SQSTM1 (sequestosome 1)
- SPTAN1 (spectrin alpha, non-erythrocytic 1)
- ARHGAP5 (Rho GTPase activating protein 5)
- EIF4B (eukaryotic translation initiation factor 4B)
- MDM2 (MDM2 proto-oncogene)
- BNIP3L (BCL2 interacting protein 3 like)
- NARS1 (asparaginyl-tRNA synthetase 1)
- SPAG9 (sperm associated antigen 9)
- GIGYF2 (GRB10 interacting GYF protein 2)
- ASNS (asparagine synthetase (glutamine-hydrolyzing))
- FNIP1 (folliculin interacting protein 1)
- HDAC9 (histone deacetylase 9)
- HMGB2 (high mobility group box 2)
- ZNF292 (zinc finger protein 292)
- OGA (O-GlcNAcase)
- PLXNA1 (plexin A1)
- SERINC1 (serine incorporator 1)
- CLIP1 (CAP-Gly domain containing linker protein 1)
- MAPK8 (mitogen-activated protein kinase 8)
- TARS1 (threonyl-tRNA synthetase 1)
- HIVEP2 (HIVEP zinc finger 2)
- ARHGEF10 (Rho guanine nucleotide exchange factor 10)
- BIRC6 (baculoviral IAP repeat containing 6)
- SCAF8 (SR-related CTD associated factor 8)
- GNPDA1 (glucosamine-6-phosphate deaminase 1)
- ANKRD17 (ankyrin repeat domain 17)
- SMNDC1 (survival motor neuron domain containing 1)
- CALM2 (calmodulin 2)
- KIF5B (kinesin family member 5B)
- UBR4 (ubiquitin protein ligase E3 component n-recognin 4)
- KLF6 (KLF transcription factor 6)
- GOLGB1 (golgin B1)
- AOPEP (aminopeptidase O (putative))
- HERC4 (HECT and RLD domain containing E3 ubiquitin protein ligase 4)
- CHD7 (chromodomain helicase DNA binding protein 7)
- MDN1 (midasin AAA ATPase 1)
- EMSY (EMSY transcriptional repressor, BRCA2 interacting)
- GOLGA2 (golgin A2)
- CLIP2 (CAP-Gly domain containing linker protein 2)
- RBPJ (recombination signal binding protein for immunoglobulin kappa J region)

Decreased expression (100):
- GAPDH (glyceraldehyde-3-phosphate dehydrogenase)
- PKM (pyruvate kinase M1/2)
- PTMA (prothymosin alpha)
- ACTG1 (actin gamma 1)
- PFN1 (profilin 1)
- RPL35A (ribosomal protein L35a)
- BMP10 (bone morphogenetic protein 10)
- CITED2 (Cbp/p300 interacting transactivator with ED-rich tail 2)
- RPS19 (ribosomal protein S19)
- RPL34 (ribosomal protein L34)
- RPLP1 (ribosomal protein lateral stalk subunit P1)
- FOXP1 (forkhead box P1)
- AHNAK (AHNAK nucleoprotein)
- ERO1A (endoplasmic reticulum oxidoreductase 1 alpha)
- RPS23 (ribosomal protein S23)
- TPT1 (tumor protein, translationally-controlled 1)
- VCL (vinculin)
- ARL4C (ARF like GTPase 4C)
- S100A4 (S100 calcium binding protein A4)
- NFAT5 (nuclear factor of activated T cells 5)
- MACROD2 (mono-ADP ribosylhydrolase 2)
- GLI3 (GLI family zinc finger 3)
- POTEF (POTE ankyrin domain family member F)
- EGFR (epidermal growth factor receptor)
- HMGA1 (high mobility group AT-hook 1)
- HSPB1 (heat shock protein family B (small) member 1)
- RPS8 (ribosomal protein S8)
- RPS24 (ribosomal protein S24)
- LOC102724023 (glutamine amidotransferase class 1 domain containing 3B)
- SMC4 (structural maintenance of chromosomes 4)
- RPL12 (ribosomal protein L12)
- RPS21 (ribosomal protein S21)
- RHOA (ras homolog family member A)
- PHLDA1 (pleckstrin homology like domain family A member 1)
- S100A10 (S100 calcium binding protein A10)
- RPL31 (ribosomal protein L31)
- GNB1 (G protein subunit beta 1)
- RPLP2 (ribosomal protein lateral stalk subunit P2)
- CCND1 (cyclin D1)
- RPS11 (ribosomal protein S11)
- IMMP2L (inner mitochondrial membrane peptidase subunit 2)
- RPS14 (ribosomal protein S14)
- RPS13 (ribosomal protein S13)
- HEG1 (heart development protein with EGF like domains 1)
- KPNB1 (karyopherin subunit beta 1)
- RPL28 (ribosomal protein L28)
- SDK1 (sidekick cell adhesion molecule 1)
- RPS4X (ribosomal protein S4 X-linked)
- FUS (FUS DNA/RNA binding protein)
- STAT1 (signal transducer and activator of transcription 1)
- GLI2 (GLI family zinc finger 2)
- RPL36A (ribosomal protein L36a)
- ASTN2 (astrotactin 2)
- GSE1 (Gse1 coiled-coil protein)
- S100A9 (S100 calcium binding protein A9)
- CYB5B (cytochrome b5 type B)
- RPL19 (ribosomal protein L19)
- BZW2 (basic leucine zipper and W2 domains 2)
- MAP1LC3B (microtubule associated protein 1 light chain 3 beta)
- PDE4D (phosphodiesterase 4D)
- RPL36 (ribosomal protein L36)
- EIF2AK2 (eukaryotic translation initiation factor 2 alpha kinase 2)
- SPATS2L (spermatogenesis associated serine rich 2 like)
- SCD (stearoyl-CoA desaturase)
- SHC1 (SHC adaptor protein 1)
- PRUNE2 (prune homolog 2 with BCH domain)
- RPS25 (ribosomal protein S25)
- CAMKMT (calmodulin-lysine N-methyltransferase)
- FTL (ferritin light chain)
- RPL27A (ribosomal protein L27a)
- GCNT1 (glucosaminyl (N-acetyl) transferase 1)
- MINDY2 (MINDY lysine 48 deubiquitinase 2)
- PRDX2 (peroxiredoxin 2)
- DDX17 (DEAD-box helicase 17)
- DIAPH3 (diaphanous related formin 3)
- MAP3K2 (mitogen-activated protein kinase kinase kinase 2)
- FHIT (fragile histidine triad diadenosine triphosphatase)
- GNAS (GNAS complex locus)
- RPS15 (ribosomal protein S15)
- RPS16 (ribosomal protein S16)
- RPL9 (ribosomal protein L9)
- XPO1 (exportin 1)
- TJP1 (tight junction protein 1)
- MYO5C (myosin VC)
- SERPINB1 (serpin family B member 1)
- TNFRSF11B (TNF receptor superfamily member 11b)
- TMSB10 (thymosin beta 10)
- SSBP2 (single stranded DNA binding protein 2)
- PPM1L (protein phosphatase, Mg2+/Mn2+ dependent 1L)
- RPL8 (ribosomal protein L8)
- LOC112694756 (uncharaterized LOC112694756)
- TAOK1 (TAO kinase 1)
- TSC22D1 (TSC22 domain family member 1)
- TAS2R14 (taste 2 receptor member 14)
- HNRNPA2B1 (heterogeneous nuclear ribonucleoprotein A2/B1)
- EXOC4 (exocyst complex component 4)
- RPLP0 (ribosomal protein lateral stalk subunit P0)
- DENND4C (DENN domain containing 4C)
- PYGB (glycogen phosphorylase B)
- ERC2 (ELKS/RAB6-interacting/CAST family member 2)
